# LJP007 HA1E 24H-HG-14-8-02-10

Organism: Homo sapiens
Source: Enrichr library LINCS L1000 Chem Pert
Set type: genes differentially expressed after treatment with a drug or compound
Resource: https://clue.io/

Up-regulated or higher (131):
- IFI27 (interferon alpha inducible protein 27)
- MAFB (MAF bZIP transcription factor B)
- TXNRD1 (thioredoxin reductase 1)
- PLAAT4 (phospholipase A and acyltransferase 4)
- TPP1 (tripeptidyl peptidase 1)
- LY96 (lymphocyte antigen 96)
- IFIH1 (interferon induced with helicase C domain 1)
- MSMO1 (methylsterol monooxygenase 1)
- CCNG2 (cyclin G2)
- IFI30 (IFI30 lysosomal thiol reductase)
- GM2A (ganglioside GM2 activator)
- SWAP70 (switching B cell complex subunit SWAP70)
- CTSH (cathepsin H)
- LAMA3 (laminin subunit alpha 3)
- SQLE (squalene epoxidase)
- SCPEP1 (serine carboxypeptidase 1)
- STAT1 (signal transducer and activator of transcription 1)
- HMGCS1 (3-hydroxy-3-methylglutaryl-CoA synthase 1)
- HLA-E (major histocompatibility complex, class I, E)
- CTSK (cathepsin K)
- HEXB (hexosaminidase subunit beta)
- THEMIS2 (thymocyte selection associated family member 2)
- TFPI (tissue factor pathway inhibitor)
- ANXA4 (annexin A4)
- APOC1 (apolipoprotein C1)
- TBC1D8 (TBC1 domain family member 8)
- RNMT (RNA guanine-7 methyltransferase)
- GPX4 (glutathione peroxidase 4)
- CTSA (cathepsin A)
- PGD (phosphogluconate dehydrogenase)
- GULP1 (GULP PTB domain containing engulfment adaptor 1)
- GDF15 (growth differentiation factor 15)
- FDPS (farnesyl diphosphate synthase)
- NPC2 (NPC intracellular cholesterol transporter 2)
- SPP1 (secreted phosphoprotein 1)
- VNN1 (vanin 1)
- IFIT3 (interferon induced protein with tetratricopeptide repeats 3)
- IRS2 (insulin receptor substrate 2)
- TNFRSF10B (TNF receptor superfamily member 10b)
- APOE (apolipoprotein E)
- GPNMB (glycoprotein nmb)
- CYP51A1 (cytochrome P450 family 51 subfamily A member 1)
- CYTH1 (cytohesin 1)
- FTH1 (ferritin heavy chain 1)
- DPP4 (dipeptidyl peptidase 4)
- MMP7 (matrix metallopeptidase 7)
- LDLR (low density lipoprotein receptor)
- SFN (stratifin)
- GCLC (glutamate-cysteine ligase catalytic subunit)
- GNPDA1 (glucosamine-6-phosphate deaminase 1)
- ACP5 (acid phosphatase 5, tartrate resistant)
- TXNIP (thioredoxin interacting protein)
- HPGD (15-hydroxyprostaglandin dehydrogenase)
- GPR137B (G protein-coupled receptor 137B)
- RRAGC (Ras related GTP binding C)
- CST3 (cystatin C)
- IFIT1 (interferon induced protein with tetratricopeptide repeats 1)
- DUSP6 (dual specificity phosphatase 6)
- TRAK2 (trafficking kinesin protein 2)
- AKR1C3 (aldo-keto reductase family 1 member C3)
- TRIM38 (tripartite motif containing 38)
- CAMK2N1 (calcium/calmodulin dependent protein kinase II inhibitor 1)
- FDFT1 (farnesyl-diphosphate farnesyltransferase 1)
- HMGCR (3-hydroxy-3-methylglutaryl-CoA reductase)
- STXBP1 (syntaxin binding protein 1)
- BCL6 (BCL6 transcription repressor)
- CCN3 (cellular communication network factor 3)
- TLR4 (toll like receptor 4)
- FABP4 (fatty acid binding protein 4)
- HOXA5 (homeobox A5)
- DUSP4 (dual specificity phosphatase 4)
- IFITM2 (interferon induced transmembrane protein 2)
- TAPBP (TAP binding protein)
- INSIG1 (insulin induced gene 1)
- IFITM1 (interferon induced transmembrane protein 1)
- HSD17B7 (hydroxysteroid 17-beta dehydrogenase 7)
- SC5D (sterol-C5-desaturase)
- CTSD (cathepsin D)
- WDR19 (WD repeat domain 19)
- IDI1 (isopentenyl-diphosphate delta isomerase 1)
- SLC1A1 (solute carrier family 1 member 1)
- ETV1 (ETS variant transcription factor 1)
- IFI44L (interferon induced protein 44 like)
- DDB2 (damage specific DNA binding protein 2)
- NPC1 (NPC intracellular cholesterol transporter 1)
- PSMB9 (proteasome 20S subunit beta 9)
- CTSL (cathepsin L)
- NOTCH1 (notch receptor 1)
- SCD (stearoyl-CoA desaturase)
- PAN2 (poly(A) specific ribonuclease subunit PAN2)
- TCF7L2 (transcription factor 7 like 2)
- CDKN1A (cyclin dependent kinase inhibitor 1A)
- HLA-C (major histocompatibility complex, class I, C)
- FADS1 (fatty acid desaturase 1)
- P4HTM (prolyl 4-hydroxylase, transmembrane)
- ISG15 (ISG15 ubiquitin like modifier)
- PSMB8 (proteasome 20S subunit beta 8)
- GRN (granulin precursor)
- SULT1A1 (sulfotransferase family 1A member 1)
- SLC38A1 (solute carrier family 38 member 1)
- VAT1 (vesicle amine transport 1)
- CLU (clusterin)
- CD52 (CD52 molecule)
- IRF9 (interferon regulatory factor 9)
- GEM (GTP binding protein overexpressed in skeletal muscle)
- HLA-F (major histocompatibility complex, class I, F)
- RAB13 (RAB13, member RAS oncogene family)
- FBLN1 (fibulin 1)
- NSDHL (NAD(P) dependent 3-beta-hydroxysteroid dehydrogenase NSDHL)
- KLF11 (KLF transcription factor 11)
- HLA-G (major histocompatibility complex, class I, G)
- SULT1C2 (sulfotransferase family 1C member 2)
- IFI6 (interferon alpha inducible protein 6)
- ANKRD10 (ankyrin repeat domain 10)
- IDH1 (isocitrate dehydrogenase (NADP(+)) 1)
- CAPG (capping actin protein, gelsolin like)
- RBM47 (RNA binding motif protein 47)
- SQSTM1 (sequestosome 1)
- GNG11 (G protein subunit gamma 11)
- NEAT1 (nuclear paraspeckle assembly transcript 1)
- ABHD4 (abhydrolase domain containing 4, N-acyl phospholipase B)
- TMEM41B (transmembrane protein 41B)
- SAT1 (spermidine/spermine N1-acetyltransferase 1)
- GLRX (glutaredoxin)
- CCDC93 (CCC complex scaffolding subunit CCDC93)
- LIMCH1 (LIM and calponin homology domains 1)
- CD55 (CD55 molecule (Cromer blood group))
- GNS (glucosamine (N-acetyl)-6-sulfatase)
- NQO1 (NAD(P)H quinone dehydrogenase 1)
- BST2 (bone marrow stromal cell antigen 2)
- OAS1 (2'-5'-oligoadenylate synthetase 1)

Down-regulated or lower (108):
ADAM12, ALB, AUTS2, BIRC5, BNIP3, BOP1, BZW2, CADM1, CCDC92, CCL2, CCNA2, CCND2, CD58, CDH19, CDK2AP1, CEP15, COL1A1, COL5A1, COL9A3, COPS7A, CXCL8, CYCS, DCXR, DDX21, DLK1,
DPYSL3, DUS1L, EGF, EMG1, EPHA3, EPHB2, ESRP1, FABP1, FABP5, FGFR3, FKBP11, FKBP14, FTSJ1, GABPB1, GALNT3, GGH, GNAS, GTF3A, GYG1, HOMER2, IDH2, IGFBP3, IRF4, ITM2A, JCHAIN,
KIF20A, KRT10, LAMP5, LCN2, LOX, LRRC59, MAGED1, ME2, MOK, MRPL12, MSLN, MT1M, MT3, NINJ2, NME1, NME4, NPTX2, OAT, OLFM4, P4HA2, P4HB, PDGFC, PDLIM4, PDZD2, PGM1,
PID1, PLAGL1, PLOD2, PMEPA1, POU2AF1, PRAME, PRDX4, PTP4A3, PYCR1, RBP1, RCAN1, RIOX2, RPS4Y1, RRP12, RUBCNL, SERPINA3, SERPINE1, SLC25A32, SLC39A14, SRM, SRPRB, SRSF3, TENT5C, TGFBI, TIMM8B,
TNC, TPM1, TRIP13, TSPAN13, UAP1, VARS1, XBP1, ZW10
